Set: LJP008 A375 24H-entinostat-3.33
Species: Homo sapiens
Database: Enrichr library LINCS L1000 Chem Pert
Set type: genes differentially expressed after treatment with a drug or compound
Resource: https://clue.io/

Up-regulated or higher (110):
- ENC1 (ectodermal-neural cortex 1)
- IGFBP3 (insulin like growth factor binding protein 3)
- DUSP10 (dual specificity phosphatase 10)
- PRKAR2B (protein kinase cAMP-dependent type II regulatory subunit beta)
- SFN (stratifin)
- GALNT10 (polypeptide N-acetylgalactosaminyltransferase 10)
- AHNAK2 (AHNAK nucleoprotein 2)
- ACTC1 (actin alpha cardiac muscle 1)
- SERPINB1 (serpin family B member 1)
- EPB41L4B (erythrocyte membrane protein band 4.1 like 4B)
- ZBTB18 (zinc finger and BTB domain containing 18)
- NFIL3 (nuclear factor, interleukin 3 regulated)
- ABCA1 (ATP binding cassette subfamily A member 1)
- CCK (cholecystokinin)
- EIF5A (eukaryotic translation initiation factor 5A)
- ID1 (inhibitor of DNA binding 1)
- CAV1 (caveolin 1)
- PLS3 (plastin 3)
- PKP2 (plakophilin 2)
- CCDC85B (coiled-coil domain containing 85B)
- HSPA2 (heat shock protein family A (Hsp70) member 2)
- DEPTOR (DEP domain containing MTOR interacting protein)
- MLF1 (myeloid leukemia factor 1)
- RARRES1 (retinoic acid receptor responder 1)
- CHIC2 (cysteine rich hydrophobic domain 2)
- PID1 (phosphotyrosine interaction domain containing 1)
- EFNB2 (ephrin B2)
- TSPAN13 (tetraspanin 13)
- MMD (monocyte to macrophage differentiation associated)
- PDLIM1 (PDZ and LIM domain 1)
- HOOK2 (hook microtubule tethering protein 2)
- TXNRD1 (thioredoxin reductase 1)
- TMEM45A (transmembrane protein 45A)
- PIK3C2B (phosphatidylinositol-4-phosphate 3-kinase catalytic subunit type 2 beta)
- ASS1 (argininosuccinate synthase 1)
- DNAJB1 (DnaJ heat shock protein family (Hsp40) member B1)
- MMP1 (matrix metallopeptidase 1)
- GDPD5 (glycerophosphodiester phosphodiesterase domain containing 5)
- RAB31 (RAB31, member RAS oncogene family)
- LXN (latexin)
- EEF1A2 (eukaryotic translation elongation factor 1 alpha 2)
- GSE1 (Gse1 coiled-coil protein)
- DSP (desmoplakin)
- CAV2 (caveolin 2)
- S100A2 (S100 calcium binding protein A2)
- PALLD (palladin, cytoskeletal associated protein)
- OLFM1 (olfactomedin 1)
- ITGA6 (integrin subunit alpha 6)
- GABRE (gamma-aminobutyric acid type A receptor subunit epsilon)
- RRAD (RRAD, Ras related glycolysis inhibitor and calcium channel regulator)
- NCALD (neurocalcin delta)
- CORO1A (coronin 1A)
- PLAU (plasminogen activator, urokinase)
- TFRC (transferrin receptor)
- ISG15 (ISG15 ubiquitin like modifier)
- CCN1 (cellular communication network factor 1)
- IFI6 (interferon alpha inducible protein 6)
- ABCG2 (ATP binding cassette subfamily G member 2 (JR blood group))
- G0S2 (G0/G1 switch 2)
- NELL2 (neural EGFL like 2)
- IGKC (immunoglobulin kappa constant)
- LBH (LBH regulator of Wnt signaling pathway)
- KLF10 (KLF transcription factor 10)
- PDGFRA (platelet derived growth factor receptor alpha)
- FOLR1 (folate receptor alpha)
- RIMS3 (regulating synaptic membrane exocytosis 3)
- HSPB8 (heat shock protein family B (small) member 8)
- CEBPA (CCAAT enhancer binding protein alpha)
- KRT8 (keratin 8)
- ID3 (inhibitor of DNA binding 3)
- XK (X-linked Kx blood group antigen, Kell and VPS13A binding protein)
- CDKN1C (cyclin dependent kinase inhibitor 1C)
- SPON1 (spondin 1)
- ACKR3 (atypical chemokine receptor 3)
- GSDMB (gasdermin B)
- TGFA (transforming growth factor alpha)
- NR4A2 (nuclear receptor subfamily 4 group A member 2)
- JUNB (JunB proto-oncogene, AP-1 transcription factor subunit)
- LAMC2 (laminin subunit gamma 2)
- MMP3 (matrix metallopeptidase 3)
- ETS2 (ETS proto-oncogene 2, transcription factor)
- PLA2G2A (phospholipase A2 group IIA)
- AREG (amphiregulin)
- DACT1 (dishevelled binding antagonist of beta catenin 1)
- MYO10 (myosin X)
- WNT5A (Wnt family member 5A)
- NNMT (nicotinamide N-methyltransferase)
- F2RL1 (F2R like trypsin receptor 1)
- DUSP5 (dual specificity phosphatase 5)
- TSPAN7 (tetraspanin 7)
- NPTX2 (neuronal pentraxin 2)
- ITM2A (integral membrane protein 2A)
- NME7 (NME/NM23 family member 7)
- MTA1 (metastasis associated 1)
- LGMN (legumain)
- CRISPLD2 (cysteine rich secretory protein LCCL domain containing 2)
- AOPEP (aminopeptidase O (putative))
- TSPAN5 (tetraspanin 5)
- PRKAG2 (protein kinase AMP-activated non-catalytic subunit gamma 2)
- SOX4 (SRY-box transcription factor 4)
- RBP1 (retinol binding protein 1)
- CD24 (CD24 molecule)
- STMN2 (stathmin 2)
- STXBP1 (syntaxin binding protein 1)
- SLPI (secretory leukocyte peptidase inhibitor)
- MMP19 (matrix metallopeptidase 19)
- SPINT2 (serine peptidase inhibitor, Kunitz type 2)
- UCP2 (uncoupling protein 2)
- SATB2 (SATB homeobox 2)
- HSPA12A (heat shock protein family A (Hsp70) member 12A)

Down-regulated or lower (57):
ZFP36L2, HLA-DPB1, ERBB3, LRRC41, COL4A6, RGS5, NME4, C2CD5, IGFBP2, SLC2A10, ADI1, IFI16, MAGEA6, KDM5D, HOXB2, COL3A1, MZB1, CERS2, FST, SUB1, HLA-C, TLCD3A, GNAS, MECOM, JADE2,
SERPINA3, DPP4, RPS4Y1, HLA-DQB1, MAGEA3, POSTN, GPM6B, EIF1AY, FIS1, LUC7L3, PSMB8, CDC25A, SLC13A3, CNPY2, LTF, AKAP8, MSMB, MOK, DDX3Y, MEIS2, HLA-DPA1, NDUFA13, IFITM3, CFB, FXYD3,
POLR2L, FKBP11, GATM, ZNF512B, HLA-DQA1, NID1, HLA-G
